Gene list: NICKEL 935 human GSE6281 sample 3480
Species: Homo sapiens
Database: Enrichr library Drug Perturbations from GEO
Study: GSE6281
Set type: genes differentially expressed after treatment with a drug or compound
Resource: http://www.ncbi.nlm.nih.gov/geo/

Up-regulated or higher (296):
UGT1A10 NFKBIE PHF23 MIR155HG ALOX5AP IL2RB HBA1 PLIN4 P2RY8 LEP HCLS1 COTL1 CD3E JAML IL2RG FCGR2B SIT1 TCIRG1 CH25H MX1 MMP1 PSTPIP1 NLRC3 NELL2 CCL19
PPP1R1A ODC1 MAP1S KRT16 TRANK1 SLC2A6 PTPN7 IGHV3-23 CXCL10 CD8A KRT35 LURAP1L IL7R FOS NCF2 ICOS COL6A6 TRIM21 HLA-DQB1 LST1 SACS PLAAT4 CORO1A CD274 TRBC1
IGHV4-59 G0S2 RBP4 SLAMF8 PLEKHO1 UCP2 LAPTM5 LIF CCL5 NABP1 KLRB1 ITGA5 JCHAIN SCD SAMD9L GZMB UAP1 SELE COL6A5 IGKC ENO2 HSPH1 MLIP SCO2 SH2B3
CXCL9 CYAT1 KRT27 ADGRE5 IL10RA IL27RA CCL26 LIPG PRKAR2B CCND2 CELP VMP1 KRTAP9-4 MZB1 IGL IGLJ3 FXYD5 LCK DOK2 LOC100510678 IGLV1-36 PLAC8 LOC652493 IRF9 LENG8
TIGAR HEG1 IL32 SELL STARD3NL IDO1 CCL8 PTPN6 SASH3 ARHGAP9 BFAR LTB TENT5C SEL1L3 LPCAT1 FERMT3 CCR5 FPR3 DENND2D SELENOM STBD1 IGHM CA2 FBXO6 ZNF593
FKBP11 PTPRCAP MLKL IRF7 TMEM71 MTFP1 HTRA3 IGHG2 GNA14 SLFN11 LOC100506162 APLNR GFPT2 PSMB9 CCR4 RAMP2 ZNF232 PLAU HCK BATF3 GLIS2 ITK NPDC1 SLC20A1 CCR1
PLEKHO2 CRNKL1 POU2AF1 TNFSF14 HAPLN3 CD79A FHOD1 SH2D2A ZAP70 CCR2 CYTIP SLFN5 CD2 IGKV4-1 SLAMF7 MPEG1 PPP1R18 IRF1 SLC2A14 PLIN1 TBC1D10C PLAT SPNS1 HBB IGKV1OR2-108
MAP4K1 RUNX1-IT1 GNLY PPP1R10 LOC153684 ICAM1 LYL1 TNFRSF6B RNF19B FLT3LG STEAP1 ISG20 MYO1F CRELD2 SERTAD1 BDKRB2 TRABD2A ARHGDIA CXCL1 MME FAM110B CCL21 CISH LPL CTSC
SRGN TNFRSF11B SULF1 ADAMTS1 PPP1R14A CD69 MMP12 PRKCQ RHOH MT1M CCL17 TRIB2 C17orf58 GBP1 PLOD2 GPR171 PANX1 TNFAIP6 PALD1 FOSL1 NCF4 IGLL3P UPP1 CD3D BATF
LINC00685 RGS19 HLA-DRB3 STING1 NRROS RAC2 GYG2 BIN2 CD52 TAF5LP1 CYFIP2 ICAM3 CLEC4A ARHGAP15 CD48 PRR5 WARS1 SDF2L1 IFI35 GPSM3 IL19 IGFBP6 CXCR4 SNHG17 CD37
CD27 LOC100290036 STAT4 GPAM UPK1A TARP UBD IL6 ARHGAP45 IL9 BMS1P20 SLAMF1 ZPR1 ICAM2 IGHV1-69 TRAC CXCL11 AKR1B10 PLA2G2A TXNDC5 HAS3 GPR65 MYADM CSF2RB XCL2
CCL2 SLAMF6 IGHV3-48 FCER1G EHBP1L1 CST7 TIMP4 KLRC1 TIMP1 NMRAL2P SLC2A3 GZMK TNFRSF17 IGLV2-11 THY1 CALB2 HYOU1 GZMA EVL PCDH18 GPR183

Down-regulated or lower (304):
A2ML1, ABCA12, ABCD3, ABHD12B, ABHD5, ACAD8, ACAT2, ACER1, ACKR4, ACOT2, ACP6, ACSBG1, ACSL1, ACSM3, ADGRF4, ADH1B, ADTRP, AGA, ALDH3B2, ALOX15B, APOBEC3B, APPL2, AQP9, ARHGAP42, ARHGEF34P,
ASPRV1, ATP12A, ATP6V1C2, ATP7A, AWAT1, AZGP1, BEX2, BEX4, BNIPL, BPIFC, C5orf46, CALHM5, CALML5, CARD18, CCL14, CDHR1, CDSN, CERS4, CFAP263, CHMP4C, CIART, CIDEA, CLCA4, CLDN8, CLEC2B,
CLIC3, CNFN, COXFA4L3, CPA4, CPEB4, CRCT1, CRISP3, CRISPLD1, CTBS, CTNNBIP1, CTSV, CYB5R2, CYP1A1, CYP3A5, CYP4F8, DAPL1, DCT, DEFB1, DEGS1, DHCR24, DHCR7, DHRS1, DIRAS3, DKFZP586B0319, DKK2,
DLX3, DNASE1L2, EGR3, EHHADH, ELMOD1, ELOVL3, ELOVL4, ELOVL7, EMX2, ENDOU, EP300-AS1, EPHX2, ETFRF1, EZH2, F2R, FABP7, FADS1, FAM174A, FAR2, FIBIN, FKBP5, FLG, FLG2, FMO1, FOXC1,
FREM2, GK5, GLDC, GNAI1, GNRH1, GOLGA6L5P, GPT2, GRAMD1C, GREM1, GSTT2, H1-2, H2BC21, HACL1, HAO2, HLA-DRB4, HLF, HMGCR, HMGCS1, HOOK1, HOXA9, HSD11B1, HSD3B1, HSPA2, IGFL2, IL18,
IL36G, IRAG1, IRS2, IRX3, IRX4, ITPRIP, JMY, KLHL24, KLK6, KRT10-AS1, KRT23, KRT31, KRT75, KRT79, KRT80, LCE2B, LCE3D, LCN2, LGALSL, LNX1, LOC100129550, LOC100130429, LOC100130476, LOC100132884, LOC100287497,
LOC100288092, LOC100506606, LOC100506718, LOC100506761, LOC100506828, LOC100507273, LOC100507375, LOC100507773, LOC101928837, LOC284023, LOC284837, LOC653602, LOC728903, LOC729218, LORICRIN, LRIG3, LRP4, LY6G6C, LYPD5, MAL2, MANSC1, MAP4K3, MATN4, MMP7, MOGAT1,
MSMB, MSMO1, MT-ND6, MUC15, NAF1, NANOG, NCKAP1, NIPSNAP3A, NR1D1, NR1D2, NUSAP1, OR2A9P, OVOS2P, P2RY14, PANK1, PAXIP1-DT, PCAT6, PCOTH, PCTP, PDCD4, PDE6A, PDK4, PDZD2, PDZK1, PER1,
PER2, PER3, PEX7, PGRMC2, PIK3C2G, PLA2G7, PLEKHH1, PLP1, PLPP2, PM20D1, PNLDC1, PNLIPRP3, PNMA8A, PNPLA3, PON3, POU2F3, PPP1R13L, PRR4, PRSS8, PRXL2A, PSAPL1, PSAT1, PSORS1C1, PTPN13, PTPRZ1,
PYDC1, RAD51AP1, RAD51L3-RFFL, RAPGEF4, REL, RERGL, REV3L, RNASE7, RNF128, RNF39, RSPH10B2, SCAPER, SCEL, SCGB1D2, SCGB2A2, SCUBE2, SEC14L4, SECISBP2L, SELENOP, SERPINA12, SGPP2, SH3BGRL2, SLC18B1, SLC19A2, SLC25A43,
SLC31A2, SLC44A3, SLC46A2, SLU7, SLURP1, SMN2, SNHG5, SOAT1, SORD, SOSTDC1, SPAG1, SPRR1A, SPRR1B, SPRR2B, SPRR2G, SPRR3, SPRR4, SRD5A1, TENT5B, TGM3, THSD7A, TLCD4, TM7SF2, TMCC3, TMEM237,
TMEM254, TMEM255A, TMEM45B, TMEM91, TMPRSS11E, TRAM1L1, TRIM73, TSIX, TSNAX, TTC32, TTC39B, TYRP1, USP53, VAV3, WFDC12, XKR4, YOD1, ZBED3, ZBED5-AS1, ZBTB16, ZG16B, ZNF256, ZNF273, ZNF304, ZNF415,
ZNF43, ZNF432, ZNF662, ZNF750
